# Voriconazole_COLO 205

Organism: Homo sapiens
Source: Harmonizome dataset Tahoe Therapeutics Tahoe 100M Perturbation Atlas
Set type: drug perturbation
Association: gene-drug perturbation associations by differential expression of gene following drug perturbation
Measurement: gene expression by RNA-seq

Voriconazole perturbation in COLO 205 cell line (Tahoe Therapeutics)

Increased expression (100):
LMO7, DNAJC15, INTS6, STS, CYP3A5, SYNE2, TMC5, IGFBP3, AREG, SPTBN1, SMAD3, VMP1, MYO1E, EGR1, MBNL2, TSC22D1, DSCAM, ZSWIM6, MLPH, ERBIN, PHF3, PADI1, FTH1, SLC2A1, FAT1,
DIAPH1, CDHR2, RAB7A, N4BP2L2, ARHGAP26, EPSTI1, ERN1, PKM, ARGLU1, ZMYND8, ANXA2, MX1, RAD51B, KIF16B, ITGA6, PDZD8, POU2F2, KDM4C, STAT3, SCARB1, PGK1, CTNNB1, SRRM2, MAP7, EFNB2,
SQSTM1, DNAJC3, FNDC3B, RBM47, AKAP13, MYH9, MYO5B, VEGFA, SH3PXD2A, FOS, TMF1, LAMA4, DSPP, MCL1, GK, C6orf132, EIF3A, NCEH1, NUFIP2, SPATA6L, MCU, RALGAPA2, ETS2, NFAT5, HKDC1,
APLP2, ERRFI1, PSEN1, TM4SF19, NPSR1, BAIAP2L1, POTEF, ARHGEF10L, ZHX2, LURAP1L, ATP2B4, SETX, EGLN3, JUN, BICRAL, BRD2, ARIH1, AEBP2, SHB, ABHD2, SEMA4B, ATXN1, UBAP2, PRSS22, DUSP10

Decreased expression (100):
HSP90B1 TPT1 GAPDH HSPA5 H1-0 RHOBTB3 PTMA HLA-B RPL35A RNF149 AHNAK RPL23 PABPC1 RPS24 PDIA3 SNTB1 RBM39 DLG1 RPL12 RPL34 PRELID2 NCKAP5 TMSB10 RPS6 NRIP1
RPL19 RNF43 SBF2 UBC HMGB1 NAMPT OGA PDE4D PDIA4 HLA-C RAD21 PAN3 MEIS2 GCC2 RPS8 B4GALT5 S100A10 CHST11 RPLP1 TMEM263 RAB11FIP1 CANX AP3B1 PERP VCL
LOC112694756 UFM1 RUNX1 XAF1 BRCA2 AGR2 ACBD3 MT2A TOP2A DIAPH3 EXT1 NIPBL TMEM123 MKI67 FOXP1 RPL26 TRA2A HIVEP3 BTBD9 IFT88 H3-3B FTL PDE8A EPB41 MORF4L2
CALU LCN2 RPS19 MAN1A1 MKLN1 GLO1 PTBP3 UBE2D3 POLR2A RRBP1 NCOR1 VIM GOLGA4 NCOA7 ANAPC5 RSRC2 IFI27 KLF6 FUT8 SKAP1 WSB1 SPATA13 GNAS RSF1 KDM3A
